# Pericyte-enriched Genes In Mouse Cortex PMID25186741

Organism: Homo sapiens
Source: Enrichr library HDSigDB Human 2021
Set type: gene signatures collected for Huntington's disease research
Resource: https://www.hdinhd.org/

Genes (42):
- GPC3 (glypican 3)
- PCOLCE (procollagen C-endopeptidase enhancer)
- LAMA2 (laminin subunit alpha 2)
- COL1A2 (collagen type I alpha 2 chain)
- DCN (decorin)
- RPS2 (ribosomal protein S2)
- C4B_2 (complement component 4B (Chido/Rodgers blood group), copy 2)
- POSTN (periostin)
- LRRC32 (leucine rich repeat containing 32)
- C4A (complement C4A (Chido/Rodgers blood group))
- COL3A1 (collagen type III alpha 1 chain)
- COL1A1 (collagen type I alpha 1 chain)
- CLEC3B (C-type lectin domain family 3 member B)
- FSTL1 (follistatin like 1)
- MFAP4 (microfibril associated protein 4)
- EMP1 (epithelial membrane protein 1)
- RDH10 (retinol dehydrogenase 10)
- ERRFI1 (ERBB receptor feedback inhibitor 1)
- SIDT1 (SID1 transmembrane family member 1)
- C4B (complement C4B (Chido/Rodgers blood group))
- CITED1 (Cbp/p300 interacting transactivator with ED-rich tail 1)
- AHNAK (AHNAK nucleoprotein)
- RPS18 (ribosomal protein S18)
- SERPING1 (serpin family G member 1)
- BMP6 (bone morphogenetic protein 6)
- S100A10 (S100 calcium binding protein A10)
- BICC1 (BicC family RNA binding protein 1)
- COL4A5 (collagen type IV alpha 5 chain)
- GJB2 (gap junction protein beta 2)
- ALDH1A2 (aldehyde dehydrogenase 1 family member A2)
- LAMC3 (laminin subunit gamma 3)
- SLC22A6 (solute carrier family 22 member 6)
- FLNC (filamin C)
- S1PR3 (sphingosine-1-phosphate receptor 3)
- VTN (vitronectin)
- CYP1B1 (cytochrome P450 family 1 subfamily B member 1)
- IGF2 (insulin like growth factor 2)
- OGN (osteoglycin)
- KCNE4 (potassium voltage-gated channel subfamily E regulatory subunit 4)
- FMOD (fibromodulin)
- SLC6A13 (solute carrier family 6 member 13)
- ITIH2 (inter-alpha-trypsin inhibitor heavy chain 2)

Study: PMID:25186741
